# Increased resistance to virus in Vero-E6|VERO C1008, Virus: SARS-CoV-2 (Strain UF-1) 0.01 MOI

Organism: Chlorocebus sabaeus
Source: BioGRID ORCS
Library: African green monkey CRISPRn (Norris, 2022) (CRISPRn, knockout, Cas9)
Format: Pool, positive selection
Genes scored: 19415
Analysis: MaGeCK
Hit criterion: Score.1 (FDR) < 0.25
Study: Grodzki M (2022), PMID 35086559

A genome-wide CRISPR screen was carried out in Vero E6 cells to identify African green monkey host factors required for SARS-CoV-2 infection.

Hits (21):
- TP53 (tumor protein p53): FDR 0.000707
- CDKN1A (cyclin dependent kinase inhibitor 1A): FDR 0.000707
- ACE2 (angiotensin converting enzyme 2): FDR 0.000707
- ENSCSAG00000006894/SMARCA4: FDR 0.000707
- RAD54L2 (RAD54 like 2): FDR 0.000707
- C16orf74: FDR 0.000707
- multiKO_ENSCSAG00000011099_ENSCSAG00000011104 (IFITM3/IFITM1): FDR 0.000707
- COL17A1 (collagen type XVII alpha 1 chain): FDR 0.00309
- HRK (harakiri, BCL2 interacting protein): FDR 0.00825
- PLN (phospholamban): FDR 0.00941
- SLC35B2 (solute carrier family 35 member B2): FDR 0.0185
- GPATCH8 (G-patch domain containing 8): FDR 0.0326
- DPF2 (double PHD fingers 2): FDR 0.0453
- DYRK1A (dual specificity tyrosine phosphorylation regulated kinase 1A): FDR 0.047
- multiKO_ENSCSAG00000016663_ENSCSAG00000016677 (PIP4P1): FDR 0.109
- PA2G4 (proliferation-associated 2G4): FDR 0.109
- AMOTL2 (angiomotin like 2): FDR 0.109
- CDK4 (cyclin dependent kinase 4): FDR 0.117
- PTX3 (pentraxin 3): FDR 0.239
- C3orf80: FDR 0.239
- A4GALT (alpha 1,4-galactosyltransferase (P1PK blood group)): FDR 0.239

Cells: Vero-E6|VERO C1008 (African green monkey kidney cell line)
Setup: Virus Exposure, 7 Days, Virus: SARS-CoV-2 (Strain UF-1) 0.01 MOI
Phenotype: response to virus
